# Yersinia enterocolitica_mouse_bone marrow-derived macrophages_GDS1465_microbe:32

Organism: Mus musculus
Source: Enrichr library Microbe Perturbations from GEO
Set type: genes differentially expressed after infection
Resource: http://www.ncbi.nlm.nih.gov/geo/

Up-regulated or higher (309):
Slamf7, Rtp4, Rnd3, Isg20, Bgn, Spred1, Ccl4, Ifrd1, Col6a2, Ube2f, Ifi203, Marcksl1, Btg1, BC094435, Ripk4, Ppp1r15a, Osgin2, Kctd12, Plin2, Ldha, Ccl7, Mt2, Nlrp3, Slc7a11, Cd274,
Sbds, Nfkbib, Sqstm1, Ifi211, Ifi205, Magea7-ps, Etv3, Top1, Pnp2, Ch25h, Erdr1x, Glipr1, Plek, Fbxw11, Egr1, Nt5c3, Ppic, Il15, Rgl1, Parp14, Cd86, Larp1, Ngp, Smox, S100a11,
Cnn3, Gadd45g, Helz2, Gm13363, Znfx1, Usp18, Gem, Cald1, Igtp, Col1a2, Ranbp1, Il1a, Parp9, Mapk6, Frmd6, Col6a3, Pcna, Gbp7, Tor1aip2, Tnfrsf12a, Rap1b, Nfkbiz, Zfp36, Fem1b, Tpm1,
Irgm1, Myom2, Nampt, Irf1, Cd40, Ier3, Map4k3, Apoa4, Serpine1, Oser1, Zup1, Ccl3, ADSS, Ifit3, Mx1, Tnfaip3, Ets2, Serpinf1, Ccl2, Plk2, Edn1, Errfi1, Col5a2, Pde1b, Cxcl11,
Rabgef1, Klf6, Rgs1, Pgk1, Nedd4, Dusp16, Rars1, Cited2, Junb, Sdc4, Dnajb4, Socs3, Pi4k2a, Il1b, Plpp3, Oasl1, Cdkn1a, Myl9, 1200015M12Rik, Casp4, Olr1, Itga5, Arid5a, Cmpk2, Slfn8,
Mdm2, AI504432, Cflar, Mafk, E430024C06RIK, Iigp1, Dusp1, Ccnl1, Vim, Tagln, Hk2, Tuba1a, Igsf6, Hbegf, Maff, Gm6756, Trim30a, Inhba, Ifih1, Nfkb1, Tgtp1, Tuba1c, Slc25a37, Nfil3, Bhlhe40,
Clic4, Tnf, C78513, Basp1, Loxl1, Mmp13, Timp1, Gm20559, Atrip, Phlda1, Cd180, Ccl5, Plaur, Rbm7, Tpm4, Metrnl, Nfkbia, Jmjd1c, Tnc, Ifit1, Ralgds, Acod1, Atp11b, Plagl1, Gm9706,
Il17ra, Ppp1r15b, Anxa1, Mitf, Marchf5, Ifi209, Rcan1, Ptgs2, Irgm2, Timp3, Tubb6, Ccl12, Ccl9, Emp1, Jak2, Slc38a2, Ifi47, Abracl, Il1rn, Peli1, Lcp2, Prdx1, Rsad2, Gykl1, Socs1,
Ccrl2, Zfp703, Gja1, Hspa1b, Col6a1, Cxcl10, Hilpda, Atf3, Hcar2, Fn1, Slc38a1, Oas1a, Thbs1, Mki67, Hspa5, Oasl2, Cxcl9, A630072M18Rik, Srgn, Slfn2, Krt25, Sparc, Lilrb4a, Srxn1, Ifnb1,
Daxx, Gbp2, Gch1, Bcl2a1a, Nupr1, Rab9, Mmp12, Txnrd1, C5ar1, Trafd1, Slc3a2, Hsp90aa1, Npy, Cyp1b1, Slc23a2, Sap30, Ttc39c, Ccn2, LOC100505088, Zfand5, Il6, Serpina12, Cpeb4, Itpkb, Vcl,
Swap70, Tnfaip2, Ptprc, Il10, Noct, Kpna3, Mir155, Mx2, Mndal, F3, Serpinb2, Postn, Dusp2, 3930401B19Rik, Malat1, Lif, Eif4e, Csf1, Zc3h12c, Fstl1, Gadd45b, Cxcl2, B3gnt2, Map3k8, Klf7,
Ifit2, Clec4e, Mapkapk2, Tiparp, Trim25, Cd44, Spp1, Serpinh1, Pim1, Hk1, S100a6, Isg15, Acta2, Smim3, Jdp2, Chka, Gbp3, Pnp, Ehd1, Gdf15, Odc1, Cxcl1, Csrp1, Rnf34, Col1a1,
1200016E24RIK, Jun, Tnfsf9, Cav1, Lox, Cish, Fndc3a, Rin2, Rel

Down-regulated or lower (291):
Rab5if, Prmt2ip, 2510009E07Rik, Vsir, Rab7b, Abcc3, Abhd12, Acp2, Adam17, Adcy7, AF251705, Aif1, Akirin1, Akr1a1, Alox5ap, Ap1b1, Ap2s1, Apobec1, Apoe, Arhgap45, Arhgdib, Arpc3, Arpc4, Arrb2, Asah1,
Atp13a2, Atp5me, Atp5pd, AU020206, B3gnt8, BC017643, Bcl3, Blvrb, Bri3, Bst2, C1qa, C1qb, C3ar1, Camk1, Cd300a, Cd302, Cd74, Cd84, Cdk9, Cebpa, Cerk, Cfp, Cggbp1, Cirbp, Cox4i1,
Csf1r, Csf2rb2, Cst3, Ctbp1, Ctnnb1, Ctsc, Ctsd, Ctsh, Cx3cr1, Cxcl16, Cxcr4, Cyba, Cyfip1, Cyrib, Dgkz, Dynlt1a, Efhd2, Eif3f, Eif3k, Eif4a2, Elovl1, Emp3, Enc1, Erp29, F13a1,
Fau, Fcer1g, Fcgr2b, Fcgr3, Fcrl2, Fos, Fxyd5, Gclm, Gdi2, Gltp, Gm10268, Gm10269, Gm10335, Gm12508, Gm8615, Gmfg, Gnai2, Gnb2, Gns, Gpr65, Gpr84, Gpsm3, Gpx4, Grb2, Grk2,
Gusb, H2-Aa, H2-Eb1, Hacd4, Hbp1, Hexb, Hfe, Hmgcl, Hvcn1, Icosl, Id3, Ifi27l2a, Ifi27l2b, Ifnar1, Ifnar2, Ifngr1, Ifngr2, Il10rb, Inpp5d, Iscu, Itga6, Itgal, Itgb5, Ivns1abp, Kcnn4,
Kxd1, Lamtor1, Ldlrap1, Lgmn, Limd2, LOC100044627, LOC100503055, LOC630855, Lrp1, Lst1, Ly6a, Ly86, Lyl1, Lypla2, Lyz2, Map7d1, Mbnl1, Mcfd2, Mef2a, Mgat4b, Mrc1, Mrpl27, Ms4a6b, Ms4a6c, Msrb1,
Mylip, Naa60, Nadk, Ncf1, Ncf4, Ndufa13, Ndufa3, Ndufa6, Ndufa8, Ndufb11, Ndufb4, Ndufb8, Ndufs8, Ndufv3, Neat1, Nek9, Nfe2l2, Ninj1, Nrros, Otulinl, P2rx4, P2ry6, Pald1, Pcyox1, Pdgfb,
Pf4, Pgd, Pisd, Pitpna, Pla2g15, Pla2g7, Pld4, Plxnb2, Ppp1ca, Ppp1cc, Ppp1r18, Prkcd, Ptgs1, Ptpn18, Ptpn6, Rab14, Rab31, Rab32, Rere, Rgs10, Rhog, Rhoq, Rmnd5b, Rnase4, Rnaset2a,
Rnf130, Rpl10, Rpl10a, Rpl13, Rpl13a, Rpl17-ps10, Rpl17-ps9, Rpl19, Rpl23a, Rpl26, Rpl28, Rpl34, Rpl35a, Rpl36, Rpl37a, Rpl6, Rpl7a, Rpl8, Rplp0, Rplp1, Rplp2, Rps10, Rps11, Rps12, Rps15,
Rps16-ps2, Rps23, Rps27rt, Rps28, Rps3a1, Rps6-ps4, Rps7, Rragc, Rsph3b, Rsrp1, S1pr1, Saraf, Sash3, Scarb2, Sdhb, Sephs2, Sesn1, Sh3bp2, Sirpa, Ski, Slc25a11, Slc48a1, Slc61a1, Smap2, Snx17,
Snx3, Spata13, Spi1, Stab1, Stk38, Sulf2, Syngr2, Taldo1, Tbxas1, Tent5c, Tgfbi, Tgfbr1, Tifa, Tkt, Tm6sf1, Tma7, Tmem176a, Tmem176b, Tmem37, Tmem50b, Tmsb4x, Tor4a, Tprg1l, Trp53inp2, Tsc22d4,
Tspan14, Txnip, Tyrobp, Ube2g1, Ugt1a10, Unc93b1, Use1, Utp3, Vamp8, Vasp, Vps28, Xylt2, Ypel3, Zfp362, Zfp871, Zmiz2

Study: GDS1465
